Organism: Homo sapiens
Source: ChEA3 benchmark signatures
Content: genes that go up after a single transcription factor is knocked out, knocked down or overexpressed (GEO study)

Genes (302):
AARD, ABCA13, ABCC4, ABCD3, ABCE1, ACTR3, ACVR1, ADAM10, ADAM9, ADAMTS1, ADAMTS3, ADCYAP1R1, ADGRG6, AMELX, ANLN, ANXA2P3, ANXA3, AP1G1, API5, ARSF, ASXL3, ATAD2, ATP1B1, ATP6V1A, B3GNT7,
BANK1, BBS10, BTBD1, BUB1B, CACNG1, CARD9, CCDC142, CCK, CCNF, CD164, CD48, CDC42SE1, CDC73, CDON, CLASP2, CLINT1, CLPS, CNOT12, COL22A1, COPG1, CT83, CYP4F22, DCAF4L2, DDX21, DEK,
DGKG, DHX36, DNAJC14, DNMT1, DOCK1, EFNA5, EFNB2, EFNB3, EHBP1L1, EHF, EIF3J, EIF4B, EIF4G2, ELL2, EPN3, EPO, EXOSC8, FADS2, FAM178B, FBXO40, FGD4, FIGNL1, FLNA, FSTL1, FUBP3,
FYRD1, FZD6, G3BP1, GALNT10, GATA2, GATA3, GATAD2A, GEMIN5, GNG12, GOLGA4, GOLGA5, GOLGA8B, GOLM2, GOLPH3, GRHL2, GSR, GTF3C3, H2AC14, H4C9, HCFC1, HECTD1, HECW2, HERC3, HIF1A, HLTF,
HMGCS1, HMGCS2, HNRNPA1P33, HOXC12, HOXD3, HSF1, HSP90AB1, HSPA1B, HSPE1, HSPH1, IARS2, IGSF22, IL1R1, ILF3, INGX, IQCF3, IREB2, IRF2BPL, ITPRID1, ITPRID2, KCNU1, KDM6A, KIAA1586, KIF5B, KPNA3,
KPNA4, KRT75, KRTAP21-2, KRTAP6-3, LCE1A, LCE2D, LINC00028, LINC00358, LINC00896, LINC00968, LIPH, LRRN1, LYSMD1, MAF1, MAP1LC3BP1, MAP3K14, MAP3K5, MAP4K3, MCCC2, MEG9, MESD, MESTIT1, MIR1269A, MIR1278, MIR139,
MIR1468, MIR27A, MIR452, MIR542, MIR548F2, MIR568, MIR614, MIR640, MIR653, MIR889, MLLT6, MOB1B, MS4A10, MSL1, MTREX, MYBBP1A, MYBPHL, NBEAP1, NCAPD2, NCAPD3, NCOA2, NDC1, NKTR, NKX6-1, NLK,
NPEPPS, NUDT12, NUDT19, NUDT21, NUP160, OACYLP, ODAD3, OR2Y1, OR51G1, OR6M1, OR7C1, OSBPL10, PABPN1, PCTP, PDZD8, PERP, PGM2, PI4KAP2, PICALM, PIK3CB, PIP4P1, PITRM1, PITX3, PLAC4, PLEKHH1,
PNMA1, POLA1, POLE3, POLR2B, PPP1R17, PRKCI, PRUNE2, PTGDS, PTPN13, PWWP2A, RANBP9, RAP2A, RB1, RBL2, RBM6, RBP4, RDH10, REEP3, RENBP, REST, RGPD8, RGS4, RHOU, RNASE3, RRM2,
RRM2B, SAMHD1, SBDS, SCGB1D1, SCN10A, SERP1, SFRP2, SH3PXD2A, SHISA6, SIN3A, SLC25A41, SLC33A1, SLC35A3, SLC35F5, SLC4A2, SLC52A1, SLC5A5, SLC7A14, SMIM10, SNAI1, SNORD113-3, SNORD113-9, SOS1, SOX9, SRRM1,
SRSF1, STK35, STT3A, SUCLA2, SUDS3, SUFU, SUPT16H, SV2A, TBC1D4, TBL1XR1, THRAP3, THUMPD1, TJP1, TMCO5A, TMED2, TMEM119, TMEM63B, TNFRSF8, TOP1P2, TOP2B, TP53INP1, TRIM16L, TRIM52, TRUB1, TSC22D4,
TSPYL1, TXNRD1, U2AF2, U2SURP, UBA1, UCN2, UHRF2, USP29, USP9Y, WBP1L, WFIKKN2, XPO1, XRCC5, XRCC6P5, YOD1, YTHDC2, ZFX, ZNF24, ZNF311, ZNF354B, ZNF480, ZNF574, ZNF707, ZNF761, ZNF85,
ZNF862, ZPLD1

Experiment: FOXA1 OE HUMAN GSE49153 CREEDSID GENE 2965 UP
